vitamin c_mus musculus_gpl6246_gse19377
Mus musculus (genes given as human orthologs), Harmonizome dataset GEO Signatures of Differentially Expressed Genes for Small Molecules

Study: GSE19377
Link: http://www.ncbi.nlm.nih.gov/geo/query/acc.cgi?acc=GSE19377
Set type: small molecule perturbation
Association: gene-small molecule associations by differential expression of gene following small molecule perturbation
Measurement: gene expression by microarray

Increased expression (126):
LIPF HDAC9 STAT2 BHMT2 CCL8 MYO9A LY75 NIPAL2 ST6GALNAC1 GBP4 CLIC3 RARRES1 IFI16 IRF7 TRPM3 TYRP1 FCGR2B CLEC3B GAS2L3 RTP4 IRAK3 SLC13A5 AVIL SPACA1 USP18
TRPC5OS GTF3C2 SCN10A HERC6 FMO1 MFSD2A MANSC1 NEFL BEX4 PARP14 UNC93A ECT2L ALDH1L1 FBXO32 OMG DHX58 WDR25 ZBP1 MBOAT1 DDX60 OR2V1 GBP2 OAS1 SH3RF2 AS3MT
IFI44 SNCG CYP3A5 GDF3 SLC27A3 SYK ASPNAT PLP1 KNG1 NPY2R RIGI FRRS1 TLR2 HPGD SP100 SOSTDC1 TAF1D LUM DPP4 MYL9 RPL11 TFCP2L1 GDPGP1 LBP IFIT1
OAS3 IRGM AKR1C3 LVRN MYOZ2 CUBN CCDC190 CA3 GBP6 ITGB4 IFIT3 VTCN1 ITIH5 TSPAN8 CFB ADH7 IL36R TUBA3E SLC10A4 GBP3 CMPK2 GLIPR1 CYP27A1 OR5AC2 MYOCD
COQ3 FETUB ILDR1 SLC22A25 PMCH GDA AHSG STRIP2 PARP12 SERPINA1 OAS2 PCBD1 MC3R MORC1 GNA14 CLNS1A TMEM184A SCUBE3 RANBP17 PM20D1 MX2 LGI2 XAF1 PPARGC1A SNHG1
C1R

Decreased expression (118):
- PDK1 (pyruvate dehydrogenase kinase 1)
- CHODL (chondrolectin)
- GARIN1A (golgi associated RAB2 interactor 1A)
- CA6 (carbonic anhydrase 6)
- ABRACL (ABRA C-terminal like)
- HOMER2 (homer scaffold protein 2)
- ADGRE1 (adhesion G protein-coupled receptor E1)
- FABP7 (fatty acid binding protein 7)
- SLC24A3 (solute carrier family 24 member 3)
- PTCHD1 (patched domain containing 1)
- TSLP (thymic stromal lymphopoietin)
- BNIP3 (BCL2 interacting protein 3)
- RGMB (repulsive guidance molecule BMP co-receptor b)
- SEMA3E (semaphorin 3E)
- GABRE (gamma-aminobutyric acid type A receptor subunit epsilon)
- LST1 (leukocyte specific transcript 1)
- ADAMTS3 (ADAM metallopeptidase with thrombospondin type 1 motif 3)
- LGR5 (leucine rich repeat containing G protein-coupled receptor 5)
- NRCAM (neuronal cell adhesion molecule)
- VLDLR (very low density lipoprotein receptor)
- MS4A6A (membrane spanning 4-domains A6A)
- GPR21 (G protein-coupled receptor 21)
- MCTP1 (multiple C2 and transmembrane domain containing 1)
- PTPRD (protein tyrosine phosphatase receptor type D)
- P4HA2 (prolyl 4-hydroxylase subunit alpha 2)
- EGFLAM (EGF like, fibronectin type III and laminin G domains)
- PCDH10 (protocadherin 10)
- SEMA3D (semaphorin 3D)
- SLC2A1 (solute carrier family 2 member 1)
- KCNH5 (potassium voltage-gated channel subfamily H member 5)
- CDO1 (cysteine dioxygenase type 1)
- OR6N2 (olfactory receptor family 6 subfamily N member 2)
- ALCAM (activated leukocyte cell adhesion molecule)
- TUFT1 (tuftelin 1)
- HNF4G (hepatocyte nuclear factor 4 gamma)
- DGKB (diacylglycerol kinase beta)
- NR4A1 (nuclear receptor subfamily 4 group A member 1)
- MTHFD2 (methylenetetrahydrofolate dehydrogenase (NADP+ dependent) 2, methenyltetrahydrofolate cyclohydrolase)
- OR6C70 (olfactory receptor family 6 subfamily C member 70)
- IL4I1 (interleukin 4 induced 1)
- SPP1 (secreted phosphoprotein 1)
- PHYHD1 (phytanoyl-CoA dioxygenase domain containing 1)
- TMEFF2 (transmembrane protein with EGF like and two follistatin like domains 2)
- FAT3 (FAT atypical cadherin 3)
- PFKL (phosphofructokinase, liver type)
- NRP2 (neuropilin 2)
- CST9 (cystatin 9)
- UNC13C (unc-13 homolog C)
- MMP3 (matrix metallopeptidase 3)
- NR4A2 (nuclear receptor subfamily 4 group A member 2)
- LTBP4 (latent transforming growth factor beta binding protein 4)
- FOXD2 (forkhead box D2)
- TACR3 (tachykinin receptor 3)
- ZNF280B (zinc finger protein 280B)
- PCDH9 (protocadherin 9)
- PODN (podocan)
- ADGRB3 (adhesion G protein-coupled receptor B3)
- ASPN (asporin)
- NPPC (natriuretic peptide C)
- TMEM215 (transmembrane protein 215)
- ADGRL2 (adhesion G protein-coupled receptor L2)
- P4HA1 (prolyl 4-hydroxylase subunit alpha 1)
- SPOCK2 (SPARC (osteonectin), cwcv and kazal like domains proteoglycan 2)
- KCNJ4 (potassium inwardly rectifying channel subfamily J member 4)
- CACNG7 (calcium voltage-gated channel auxiliary subunit gamma 7)
- CCER1 (coiled-coil glutamate rich protein 1)
- DHRS3 (dehydrogenase/reductase 3)
- TNFSF9 (TNF superfamily member 9)
- SPOCK3 (SPARC (osteonectin), cwcv and kazal like domains proteoglycan 3)
- FIBIN (fin bud initiation factor homolog)
- NCAM1 (neural cell adhesion molecule 1)
- ANKRD37 (ankyrin repeat domain 37)
- IGFBP5 (insulin like growth factor binding protein 5)
- PRSS3 (serine protease 3)
- EFHD1 (EF-hand domain family member D1)
- STC2 (stanniocalcin 2)
- CTTNBP2 (cortactin binding protein 2)
- SLC6A9 (solute carrier family 6 member 9)
- STC1 (stanniocalcin 1)
- MRGPRX3 (MAS related GPR family member X3)
- KCNJ12 (potassium inwardly rectifying channel subfamily J member 12)
- PCDH11X (protocadherin 11 X-linked)
- IGFBP3 (insulin like growth factor binding protein 3)
- NCAM2 (neural cell adhesion molecule 2)
- CAMK2N1 (calcium/calmodulin dependent protein kinase II inhibitor 1)
- SFN (stratifin)
- ARHGAP20 (Rho GTPase activating protein 20)
- EDIL3 (EGF like and discoidin domains 3)
- MARCHF4 (membrane associated ring-CH-type finger 4)
- TRIB3 (tribbles pseudokinase 3)
- LRRC3 (leucine rich repeat containing 3)
- GABRB2 (gamma-aminobutyric acid type A receptor subunit beta2)
- HAPLN1 (hyaluronan and proteoglycan link protein 1)
- PCDH17 (protocadherin 17)
- NR4A3 (nuclear receptor subfamily 4 group A member 3)
- APLP1 (amyloid beta precursor like protein 1)
- TCEAL6 (transcription elongation factor A like 6)
- LYZ (lysozyme)
- GABRA1 (gamma-aminobutyric acid type A receptor subunit alpha1)
- NARF (nuclear prelamin A recognition factor)
- GNAI1 (G protein subunit alpha i1)
- SEMA3C (semaphorin 3C)
- GPR50 (G protein-coupled receptor 50)
- PDE7B (phosphodiesterase 7B)
- NYX (nyctalopin)
- NDNF (neuron derived neurotrophic factor)
- ANXA10 (annexin A10)
- GOLIM4 (golgi integral membrane protein 4)
- MIR218-1 (microRNA 218-1)
- MARS1 (methionyl-tRNA synthetase 1)
- SLC16A3 (solute carrier family 16 member 3)
- USP17L5 (ubiquitin specific peptidase 17 like family member 5)
- CSMD3 (CUB and Sushi multiple domains 3)
- MZF1 (myeloid zinc finger 1)
- MRC1 (mannose receptor C-type 1)
- CHD7 (chromodomain helicase DNA binding protein 7)
- MAMLD1 (mastermind like domain containing 1)
- SYT1 (synaptotagmin 1)
